# E2F4

Organism: Homo sapiens
Source: Harmonizome dataset CM4AI KOLF21J CRISPRi Gene Perturbation Atlas
Set type: gene perturbation
Association: gene-gene perturbation associations by differential expression of gene A following perturbation of gene B
Measurement: gene expression by RNA-seq

E2F transcription factor 4, p107/p130-binding. The protein encoded by this gene is a member of the E2F family of transcription factors. The E2F family plays a crucial role in the control of cell cycle and action of tumor suppressor proteins and is also a target of the transforming proteins of small DNA tumor viruses. The E2F proteins contain several evolutionally conserved domains found in most members of the family. These domains include a DNA binding domain, a dimerization domain which determines interaction with the differentiation regulated transcription factor proteins (DP), a transactivation domain enriched in acidic amino acids, and a tumor suppressor protein association domain which is embedded within the transactivation domain. This protein binds to all three of the tumor suppressor proteins pRB, p107 and p130, but with higher affinity to the last two. It plays an important role in the suppression of proliferation-associated genes, and its gene mutation and increased expression may be associated with human cancer. [provided by RefSeq, Jul 2008] (NCBI Entrez Gene Database, 1874)

Increased expression (304):
VCX, RNASE4, GDA, CT55, BTNL8, C11orf91, IRF7, KCNT1, MYOT, DRD2, CLDN23, CELA2A, BST1, GRXCR1, ERAS, MYO1G, LRRC63, SPNS2, IL37, ANXA1, SSTR1, KLRD1, HGF, CLCA2, HTR6,
FCN3, HNF4A, ZFP92, DDC, DRC1, LMX1B, TEX29, CCN3, SLC17A8, DIPK1C, TMOD4, C3AR1, SIAH3, SYT1, PKP1, CFAP141, HGD, H3C14, H4C12, H4C15, IGFL2, SMIM31, TMPRSS11F, ELF5, CST11,
SLC6A18, INHBB, TENT5D, CHADL, SLC6A3, UCN, GPR55, RXFP2, CNTNAP4, CLEC19A, OR2AJ1, ZPBP2, CELA1, MAGED4, SPINK13, FAM216B, IL2RA, TRPC5OS, OR9H1, CLEC14A, GUCY2D, SLC39A4, LRRC14B, DIRAS2, TMEM191C,
BATF, TUBB8, SSTR5, DIRAS3, TAL2, CA8, TRIM74, OR4D9, FMO1, PLN, CLEC6A, PXDC1, ZAR1L, VCX3A, PLB1, HTRA4, ST6GALNAC1, S100G, ARMS2, ARMCX5-GPRASP2, IMPG1, SPATA22, FMOD, RSPH4A, TMPRSS3,
TRIM31, PROZ, STMN4, FOXC1, TTR, TSPAN1, OR52E4, MYOC, MCHR1, DEPP1, SECTM1, ZNF436, RS1, HHEX, DNAI7, CCDC187, DPF3, TBX22, USH1G, RHOXF2, ARL5C, VSIR, PRR18, CREB3L3, BHLHA9,
TLR4, NPIPB9, OR8D4, VSX2, PYDC1, ARX, CLDN2, RNF151, DEFB134, ERICH3, NOG, OXGR1, CXCR6, CYSLTR1, HPX, PLET1, SULT2A1, F2RL2, SERINC4, CREG2, KCNK4, CPA2, LRRC46, CHRM4, CALML5,
OR1B1, FOSB, CHRFAM7A, KCNC2, FEZF2, MORC1, PCDHGB5, PCDHGB1, ENDOU, PSKH2, TRIM55, P2RY13, SPHKAP, PENK, ERG, MRPS5, TMPPE, GFY, SERPINB3, KCNA1, CCNA1, OPALIN, CNR2, PDCD1LG2, KCNV1,
PTPN20, BCO1, SORCS3, OR2F1, COMP, DHH, ZCCHC18, UPK1B, WBP1, FBXO47, ASTL, SPATA9, ZNF831, GALNT15, IP6K3, BTBD19, HRG, KCNH3, ZC2HC1B, ICAM2, SCG2, SLC28A1, ASCL1, CHRDL2, ANGPTL6,
CD86, TRPM2, CHAT, FRMPD2, SP6, SP9, CSNK2A3, GSTT2, PRR29, NMUR1, PNLDC1, SLC22A7, EPHB3, SDSL, CPNE9, LMAN1, ITPRID1, INSYN2B, NOTO, RAI2, CRYBA4, CTSZ, BAX, SH3BGR, SEPHS1,
NECAP1, SPNS1, MMP16, NDC80, ECHDC2, PAPSS2, PRDX6, ARPC2, SLC25A22, LRRC4B, SBNO1, CRYBA1, RAPSN, FBXO4, FZD8, PLCB1, CPNE4, AEBP2, SLC35A1, CABYR, EFCAB11, SEPTIN12, LOC107986837, ZNF503, DENND5A,
FBXL3, TET2, KCND2, TXNIP, SNCA, MLF1, NANOG, ZDHHC7, PLCD3, SLC27A4, CANX, CLVS1, CLEC11A, ZSWIM3, ZNF383, TAC3, ZNF438, SERINC5, ASCC3, MAP7D1, AFG1L, TMEM43, CHIC1, G6PC3, MMP19,
KLHL28, ALCAM, HTR2C, GPSM2, GPR156, FRA10AC1, SNCB, IVNS1ABP, CARS2, CDC50A, CRTC1, IGSF5, GOLGA5, TIGAR, SHISA9, SUPT3H, AGAP5, UTF1, RPL21, DSCAM, IFT80, PTPN4, LRFN5, STC2, TTC13,
RFX4, YJEFN3, SNRNP27, ENTPD1

Decreased expression (134):
SMAD9, IL18, DDX18, CCDC159, TP53TG5, EME2, ETV7, CENPV, E2F4, OR2A7, CES3, CCDC92, SLC5A9, SGPP2, ACCS, AIPL1, SLC22A13, CYP2J2, FGF18, SHD, CORO6, ROM1, TMSB15A, ZBTB7C, RBM44,
SLA, PDE1B, EFCC1, SLC17A6, ADPRH, ZNF442, MYCBPAP, ACYP1, DIAPH2, MED15, ABHD14A, SLC17A7, PGBD4, ZKSCAN7, PIGF, PRH1-TAS2R14, ABCA13, NPAT, HNRNPA2B1, FBXW4, ENDOV, FBXO5, PINX1, CHMP1B, ABCB6,
BCL2L11, EMC3, SASH1, MRPL12, HDHD2, CALY, PLEKHD1, LAMA1, MAOA, IL7, ATXN7L2, ST6GALNAC6, C6orf136, TTLL5, TNRC6A, DNAAF3, ANKFN1, S1PR1, EGFLAM, C11orf58, GPR137, SEPTIN7, ZNF511, TIMP3, BRD9,
ERICH1, RYK, TSTD2, HSD17B11, MEF2A, ADCY9, KCNIP1, HARS2, AP1G2, ADAM9, PMEPA1, ZNF696, FAM216A, SOX11, BCL2L1, CSMD2, HIGD2A, UPF3A, UBE2E2, SAYSD1, DDX60, MNT, TMEM178B, TMED9, RBM33,
CDV3, TMEM123, PVR, MCM6, TGS1, F8A1, ZNF701, NFATC2IP, SETD4, COL18A1, GPC6, AHCY, SOCS1, IQSEC3, H2BC14, PACS2, ACOXL, HMGB1, LIN28B, TEAD1, ZKSCAN5, FYRD1, NRP2, TMEM81, GYPC,
CEP170B, STXBP5L, RIOX2, DALRD3, TAGLN2, PELP1, JPH2, PRELID2, VOPP1
